14d BZD
Rattus norvegicus, Enrichr library TG GATES 2020

Set type: genes differentially expressed in rat or human cells and tissues after a compound
Resource: https://toxico.nibiohn.go.jp/english/

Genes (305):
Abcb1a, Abcc3, Abcc8, Abcg5, Abcg8, Abhd1, Abhd2, Abhd5, Ablim3, Acaa2, Acacb, Acad11, Acat1, Acbd4, Acmsd, Aco1, Acot1, Acot2, Acot3, Acot4, Acot8, Acot9, Acp3, Acsf2, Acsl3,
Acsm5, Adam15, Adam22, Adamts5, Adgrg2, Adh4, Adig, Adora1, Aig1, Ak4, Aldh1a1, Aldh1b1, Ankrd33b, Anxa7, Aoc1, Dao, Apoa4, Apoc4, Apom, Aqp3, Aqp7, Asah2, Asb5, Asns, Atf5, Atosa,
Atp2b2, Aurka, Awat1, Bbs2, Bcl3, Bcl6b, Bdh2, Bmp8a, Bub1, C8h11orf65, Ca5a, Cacna2d3, Ccna2, Ccnb1, Ccnb2, Ccnd1, Cd24, Cd46, Cdca3, Cdkn3, Cela1, Chchd6, Cidea, Cish, Cks2,
Cmya5, Col4a5, Comtd1, Coq10a, Cpt1a, Cpt1b, Crat, Crot, Cry1, Crybg2, Cryl1, Csrp1, Ctps2, Cyb5b, Cyfip2, Cyp17a1, Cyp2j4, Cyp2t1, Cyp2u1, Cyp4a1, Cyp4a3, Cyp4a8, Cyp8b1, Czib, Decr1,
Decr2, Dhcr7, Dhrs1, Dhrs4, Dio1, Dlgap5, Dscc1, Dusp1, Ech1, Eci1, Ect2, Eeig2, Efna1, Egr1, Ehhadh, Enc1, Epcam, Etfbkmt, Eva1a, Extl1, Fabp7, Fads2, Fads3, Fbxl17l1, Fcna,
Fn3k, Foxp2, Fzd1, Fzd4, Gas6, Gcdh, Giot1, Glrx5, Gls2, GM14744, Gnat3, Gpr108, Gpr146, Gsdmd, Gsta3, Gstm7, Hacl1, Hadha, Hadhb, Hdc, Hhex, Hibch, Hmgcl, Hmmr, Hsdl2,
Hspb1, Hsph1, Hyal3, Icoslg, Ier2, Il1r1, Ilf3, Inhba, Insig1, Irf2bpl, Irs2, Irs3, Jund, Knstrn, Cdk1, LOC100912602, LOC102550824, LOC102553917, LOC134484068, Lpl, Lrp3, Lrp5, Lurap1l, Mafb, Mcm6,
Mdh1, Me1, Me3, Meis1, Mgam, Mki67, Mlc1, Mmd2, Mme, Mpzl2, Msra, Mterf2, Mup4l1, Myc, Nap1l1, Nat8, Nim1k, Nipal2, Npat, Npdc1, Nr1d1, Nrtn, Nup98, Nusap1, Obp3,
Ocln, Osbpl1a, Otub2, P2ry2, Paip1, Parp4, Pbk, Pbsn, Pclaf, Pdcd4, Pdzph1, Per2, Pex11a, Pfkfb1, Pgrmc2, Phf19, Pklr, Plxna4, Ppp1r14a, Praf2, Prc1, Prxl2b, Ptgfrn, Ptprf, Ptprj,
Rab30, Racgap1, Rarb, Rbfa, Rbp7, Rchy1, Rdh5, Rgs3, Rnf31, Rprm, RT1-Ba, Rt1-ec2, Rtn4, Rtn4rl1, Rtn4rl2, Sbspon, Sdc1, Sdf2l1, Sds, Sectm1b, Serf1, Sez6, Sgcb, Sgk1, Shcbp1,
Siglecf, Slc16a13, Slc22a5, Slc25a10, Slc25a12, Slc25a25, Slc27a2, Slc29a1, Slc37a4, Ca1, Slc43a1, Slc46a1, Slc4a4, Slc9d1, Smco4, Smim1, Snx10, Xdh, Sorl1, Spc25, Spin2b, Spink1, Spmip11, Spry1, Srek1ip1,
Stac3, Sugct, Sult2b1, Tacc3, Tcf19, Tfrc, Timeless, Tkfc, Tmem106b, Tmem97, Tnfsf13, Top2a, Tsc22d1, Tstd3, Tusc3, Ube2c, Utrn, Vgll4, Vnn1, Vwa8, Wasf1, Xpnpep2, Zdhhc2, Zfp207, Zfp385b,
ZFP750, Zfp90, Znrf3, Zwint
